Organism: Homo sapiens
Source: Enrichr library RNAseq Automatic GEO Signatures Human
Set type: genes differentially expressed between conditions of a GEO RNA-seq study

Up-regulated or higher (250):
ABCA2, ABCA7, ABCC10, AC018755.18, AC024560.3, ACAD10, ACAD8, ACAP1, ACAP3, AGAP6, AHSA2P, AKAP17A, AKAP8L, AMDHD2, ANAPC2, ANKRD52, ANO8, AP000347.2, AP1G2, APBA3, APBB3, ARFGAP1, ARGLU1, ARHGAP33, ARHGEF1,
ASB6, ATP13A1, ATP8B3, ATXN2L, BICRA, C1QTNF6, CAPN10, CAPN15, CARD14, CCDC85C, CCNL2, CDC20B, CENPT, CHKB, CLCN7, CLDN15, CLK2, CRAMP1, CRLF1, CSAD, CUL7, CUL9, D2HGDH, DDX12P, DDX17,
DDX39B, DENND4B, DGKZ, DMAP1, DNAH1, DNASE1, DOT1L, ELMOD3, EME2, EML3, ENO3, FAM111A, FAM156A, FAM193B, FAM219B, FAM229A, FAM231D, FCHSD1, FCSK, FHIP2B, FKBP11, FYRD1, GAB3, GABBR1, GAK,
GDPD3, GGA3, GIGYF1, GNRH1, GRIPAP1, GSDMB, HDAC10, HERC2P9, HEXD, HGS, IFFO1, INO80E, INPPL1, INTS1, INTS3, ITGA10, JMJD7-PLA2G4B, KCNAB3, KCTD7, KIF21B, KIFC2, KLC2, KLHL17, KNTC1, LASP1NB,
LBHD1, LENG8, LMF2, LRRN2, LTB4R2, LUC7L, LY6G5B, LZTR1, MAMDC4, MAN2C1, MAP3K12, MAPK12, MAPK8IP3, MATCAP1, MBD1, MED15, MIB2, MICAL1, MIGA2, MINK1, MST1, MTMR4, MUS81, MYL5, MYO18A,
MYO19, MZF1, N4BP2L2, NADSYN1, NAPB, NBEAL2, NDOR1, NEURL4, NISCH, NPEPL1, NPHP3, NPIPB3, NPIPB5, NSUN5P1, NUMBL, NXF1, ODF2L, OGFOD2, OGT, OMG, OSBPL7, PABPC1L, PARP6, PATL2, PCNX3,
PCSK7, PDE1B, PIDD1, PIGG, PILRB, PLA2G6, PLEKHM1P1, POLM, PPP6R2, PRSS53, RASAL3, RAVER1, RBM39, RBM5, REC8, RELL2, RHOT2, RIPK3, RP11-231C14.4, RP11-274B21.2, RP11-274B21.4, RP11-295P9.13, RP11-358L22.2, RP11-384K6.6, RP11-488L18.4,
RP11-504P24.3, RP11-644F5.10, RP11-949J7.8, RP13-104F24.1, RP13-104F24.3, RP5-966M1.6, RSRP1, SEC31B, SGSM2, SH2B1, SKIC2, SLC26A6, SMG1P7, SNAPC4, SNRNP70, SP140L, SRRM2, STAG3L5P, STARD3, STIMATE-MUSTN1, STK36, STX16, STX16-NPEPL1, SUGP2, SZT2,
TAF1C, TAOK2, TEPSIN, TIA1, TIAL1, TJAP1, TMEM259, TNFRSF14, TOP3B, TRAF1, TRIM41, TRIM46, TRMU, TTC13, TTC14, TTLL3, TUBGCP6, UBA7, UBAP1L, UHRF2, ULK3, UNKL, VAMP1, VARS2, VILL,
VPS52, WASH2P, WASH5P, WASH6P, WDR37, WDR55, WDR6, WDR90, WIZ, WRAP73, WSB1, XRCC3, YJEFN3, ZC3H12A, ZFC3H1, ZMIZ2, ZNF276, ZNF316, ZNF335, ZNF37BP, ZNF692, ZNF700, ZNF767P, ZRANB2, ZSWIM8

Down-regulated or lower (250):
TMA7, VMO1, RPL36A-HNRNPH2, IK, RPL14, TPPP3, NDFIP1, BEX4, RPL10, NRSN1, SDHD, SNAPC1, PRNP, AK5, CRIP1, CHCHD4, HNRNPA1, CLNS1A, RPL26, ZNF706, LFNG, PCSK5, MRPL45, NEURL1, MAGOH,
TSR2, FXR1, RACK1, TSN, BRI3BP, HLA-DRB6, SYF2, EHD4, SPAG7, PARL, TLE1, MED4, NSMCE2, AHR, RPL37, RPS26, NAA20, LY86, COMMD9, XPA, VPREB3, NBDY, ICAM2, ZDHHC1, VSTM1,
SUMF1, PLLP, TMEM216, RPS27, DHRS3, BTD, MRPS35, RPF1, SNRPF, THG1L, DMAC1, COX6C, HNRNPA0, CACNA2D3, ANXA1, STEEP1, RPS23, NDUFB4, EEF1A1P9, RPL23, COQ2, RPS17, LYPD2, RPL7P1, RPS16,
HES1, ARRB1, MGST3, MAGEF1, RPL37A, IRF8, LRRC3, DNASE1L3, MGST2, HNRNPUL2, RPS28, CAMK1, MRFAP1, FBL, KLF4, ALKBH7, HBEGF, LZIC, CTD-2319I12.10, NKX3-1, TOMM6, NHP2, CDIP1, RP11-641D5.1, EIF4EBP1,
POLR1E, CDKN1C, OARD1, ADAMTS5, S100A10, C19orf53, SARAF, SNHG32, RPS29, BLVRA, AC004057.1, RPL34, AKR1C3, SCIMP, ATP6V1F, HADHA, RPS25, LAPTM4A, SMU1, TMIGD2, BCL11A, SLC39A4, ATL3, CTSS, FCF1,
PFDN2, SAP18, TMEM101, PDHB, NACA, WAPL, PEA15, DHRS4L2, GOLM1, IGFBP7, EMP1, TMEM203, RPL27, RBM8A, CHST2, COX14, RPS4XP22, VPS35, POLR2F, DYM, RPL17, ABHD6, UBE2I, NBEAL1, ATP5PD,
SLC29A3, PCYOX1, LGALS2, RFC2, RIN2, VPS4B, SWAP70, MRPL40, ESD, NUBP1, EFNB1, ALDH3A2, SNRPD3, RPS10-NUDT3, EIF3F, RNF2, TIPE1, RPL11, SLC46A2, ATP5MC2, PRXL2C, LSM4, BBS9, RPL23A, DTD1,
UBE2E2, RPL22, MRPL33, RSL1D1, UFSP2, CD86, FBP1, NGDN, PAGR1, SCRN1, EFNA4, IGBP1, RPL7L1, PIGBOS1, EEF1A1P8, NDUFS4, RPS14, PDCL3, FRG1, SAV1, ADPRM, TKTL1, RPL10A, HDDC2, PAIP1,
TMEM14C, CAMLG, HTRA1, POLR3C, EEF1A1P24, PPEF2, MICOS10, RALA, TCEAL4, TSFM, ASB13, CHRAC1, SLC31A1, CXXC5, ADPRH, SNAP29, GIMAP1, ZNF880, ZNF358, CRYL1, C8orf33, RPL6, SNX2, RTCB, SNU13,
SH2D1B, LLPH, TTF1, G6PC3, OPN3, NDUFB2, CBX1, RRS1, SEZ6L, LENG1, OAF, EEF1A1P22, UTP3, RBMX2, GSTP1, FCER1A, ANAPC16, MAP2K1, TOMM7, SMIM14, CST3, ATP6AP2, HVCN1, COX7A2L, EIF3L

Set: Refining Brucellosis Diagnosis Blood GSE69597 1
Study: GSE69597
